Organism: Homo sapiens
Source: Harmonizome dataset Carcinogenome Chemical Perturbation Carcinogenicity Signatures
Set type: small molecule perturbation
Association: gene-small molecule perturbation associations by differential expression of gene following small molecule perturbation
Measurement: gene expression by L1000 assay

Increased expression (9):
- AGR2 (anterior gradient 2, protein disulphide isomerase family member)
- INTS3 (integrator complex subunit 3)
- AGL (amylo-alpha-1,6-glucosidase and 4-alpha-glucanotransferase)
- INPP4B (inositol polyphosphate-4-phosphatase type II B)
- CNPY3 (canopy FGF signaling regulator 3)
- USP7 (ubiquitin specific peptidase 7)
- CCL2 (C-C motif chemokine ligand 2)
- TPD52L2 (TPD52 like 2)
- TCEA2 (transcription elongation factor A2)

Decreased expression (6):
CCNB1, NPDC1, KDM3A, TOR1A, IQGAP1, DCK

Set: CRCGN017_MCF10A.TP53.M_24H:E06
3-chloro-4-(dichloromethyl)-5-hydroxy-2(5h)-furanone 11.5 um perturbation at 24 h in MCF10A.TP53.M (Carcinogenome)
